Gene list: BRD-K56343971_vemurafenib_HT29_24_h_1.11_um
Species: Homo sapiens
Database: Harmonizome dataset LINCS L1000 CMAP Signatures of Differentially Expressed Genes for Small Molecules
Set type: small molecule perturbation
Association: gene-small molecule associations by differential expression of gene following small molecule perturbation
Measurement: gene expression by L1000 assay

Increased expression (139):
- 1060P11.3
- ACKR3 (atypical chemokine receptor 3)
- ADD3 (adducin 3)
- ADH1C (alcohol dehydrogenase 1C (class I), gamma polypeptide)
- ADIRF (adipogenesis regulatory factor)
- ALDH1A1 (aldehyde dehydrogenase 1 family member A1)
- ALDH7A1 (aldehyde dehydrogenase 7 family member A1)
- AMACR (alpha-methylacyl-CoA racemase)
- ANXA4 (annexin A4)
- ARMCX1 (armadillo repeat containing X-linked 1)
- ARMCX3 (armadillo repeat containing X-linked 3)
- ASAH1 (N-acylsphingosine amidohydrolase 1)
- BANK1 (B cell scaffold protein with ankyrin repeats 1)
- BASP1 (brain abundant membrane attached signal protein 1)
- BEX1 (brain expressed X-linked 1)
- BNIP3L (BCL2 interacting protein 3 like)
- BTG1 (BTG anti-proliferation factor 1)
- CAMK2N1 (calcium/calmodulin dependent protein kinase II inhibitor 1)
- CAT (catalase)
- CCN3 (cellular communication network factor 3)
- CCNG1 (cyclin G1)
- CCNG2 (cyclin G2)
- CCPG1 (cell cycle progression 1)
- CDH1 (cadherin 1)
- CLIC5 (CLIC family member 5)
- DACH1 (dachshund family transcription factor 1)
- DDAH2 (DDAH family member 2, ADMA-independent)
- DDX3Y (DEAD-box helicase 3 Y-linked)
- DECR1 (2,4-dienoyl-CoA reductase 1)
- DEFB1 (defensin beta 1)
- EFNA1 (ephrin A1)
- ENPP4 (ectonucleotide pyrophosphatase/phosphodiesterase 4)
- ERBB3 (erb-b2 receptor tyrosine kinase 3)
- F13A1 (coagulation factor XIII A chain)
- FAM107A (family with sequence similarity 107 member A)
- FCGRT (Fc gamma receptor and transporter)
- FGFR2 (fibroblast growth factor receptor 2)
- FOXO4 (forkhead box O4)
- FUCA1 (alpha-L-fucosidase 1)
- GABARAPL2 (GABA type A receptor associated protein like 2)
- GALC (galactosylceramidase)
- GALNT12 (polypeptide N-acetylgalactosaminyltransferase 12)
- GAS1 (growth arrest specific 1)
- GOLPH3L (golgi phosphoprotein 3 like)
- GPC4 (glypican 4)
- GPR137B (G protein-coupled receptor 137B)
- GRAMD2B (GRAM domain containing 2B)
- GSN (gelsolin)
- H2AC25 (H2A clustered histone 25)
- H2AC6 (H2A clustered histone 6)
- H2AC8 (H2A clustered histone 8)
- H2BC4 (H2B clustered histone 4)
- H2BC5 (H2B clustered histone 5)
- H2BC8 (H2B clustered histone 8)
- HBB (hemoglobin subunit beta)
- HLA-B (major histocompatibility complex, class I, B)
- HLA-F (major histocompatibility complex, class I, F)
- HMGCL (3-hydroxy-3-methylglutaryl-CoA lyase)
- HSD17B4 (hydroxysteroid 17-beta dehydrogenase 4)
- HSPA2 (heat shock protein family A (Hsp70) member 2)
- IDH1 (isocitrate dehydrogenase (NADP(+)) 1)
- IGBP1 (immunoglobulin binding protein 1)
- IL1R1 (interleukin 1 receptor type 1)
- INSIG2 (insulin induced gene 2)
- ITM2C (integral membrane protein 2C)
- LAMP2 (lysosome associated membrane protein 2)
- LBH (LBH regulator of Wnt signaling pathway)
- MAGED1 (MAGE family member D1)
- MAN1C1 (mannosidase alpha class 1C member 1)
- MAOA (monoamine oxidase A)
- MGST3 (microsomal glutathione S-transferase 3)
- MINDY1 (MINDY lysine 48 deubiquitinase 1)
- MME (membrane metalloendopeptidase)
- MSRB2 (methionine sulfoxide reductase B2)
- MVP (major vault protein)
- NMRK1 (nicotinamide riboside kinase 1)
- NPC2 (NPC intracellular cholesterol transporter 2)
- OLFM4 (olfactomedin 4)
- OPTN (optineurin)
- ORAI3 (ORAI calcium release-activated calcium modulator 3)
- PAN2 (poly(A) specific ribonuclease subunit PAN2)
- PBLD (phenazine biosynthesis like protein domain containing)
- PBX1 (PBX homeobox 1)
- PHYH (phytanoyl-CoA 2-hydroxylase)
- PIK3IP1 (phosphoinositide-3-kinase interacting protein 1)
- PIK3R1 (phosphoinositide-3-kinase regulatory subunit 1)
- PIP5K1B (phosphatidylinositol-4-phosphate 5-kinase type 1 beta)
- PROM1 (prominin 1)
- PROS1 (protein S)
- PSMB8 (proteasome 20S subunit beta 8)
- PTGDS (prostaglandin D2 synthase)
- PTPRF (protein tyrosine phosphatase receptor type F)
- PTPRK (protein tyrosine phosphatase receptor type K)
- RAB13 (RAB13, member RAS oncogene family)
- RAB40B (RAB40B, member RAS oncogene family)
- RAP2A (RAP2A, member of RAS oncogene family)
- RARRES1 (retinoic acid receptor responder 1)
- RBKS (ribokinase)
- REG1A (regenerating family member 1 alpha)
- RPS4Y1 (ribosomal protein S4 Y-linked 1)
- RSRP1 (arginine and serine rich protein 1)
- SAT1 (spermidine/spermine N1-acetyltransferase 1)
- SELENBP1 (selenium binding protein 1)
- SELENOP (selenoprotein P)
- SEMA5A (semaphorin 5A)
- SESN1 (sestrin 1)
- SH3BGRL (SH3 domain binding glutamate rich protein like)
- SH3YL1 (SH3 and SYLF domain containing 1)
- SLC2A10 (solute carrier family 2 member 10)
- SLC35E2B (solute carrier family 35 member E2B)
- SLC44A4 (solute carrier family 44 member 4)
- SORL1 (sortilin related receptor 1)
- SOX4 (SRY-box transcription factor 4)
- TCFL5 (transcription factor like 5)
- TM7SF2 (transmembrane 7 superfamily member 2)
- TMC5 (transmembrane channel like 5)
- TMEM100 (transmembrane protein 100)
- TMEM135 (transmembrane protein 135)
- TMEM260 (transmembrane protein 260)
- TNS1 (tensin 1)
- TPM2 (tropomyosin 2)
- TPP1 (tripeptidyl peptidase 1)
- TRIM2 (tripartite motif containing 2)
- TRPM4 (transient receptor potential cation channel subfamily M member 4)
- TSC22D1 (TSC22 domain family member 1)
- TSC22D3 (TSC22 domain family member 3)
- TSPAN13 (tetraspanin 13)
- TSPAN3 (tetraspanin 3)
- TSPAN8 (tetraspanin 8)
- TTC3 (tetratricopeptide repeat domain 3)
- UCP2 (uncoupling protein 2)
- VDAC1 (voltage dependent anion channel 1)
- VPS13C (vacuolar protein sorting 13 homolog C)
- VWA5A (von Willebrand factor A domain containing 5A)
- WDTC1 (WD and tetratricopeptide repeats 1)
- WIPI1 (WD repeat domain, phosphoinositide interacting 1)
- WLS (Wnt ligand secretion mediator)
- YPEL5 (yippee like 5)
- ZHX2 (zinc fingers and homeoboxes 2)

Decreased expression (80):
- CX3CR1 (C-X3-C motif chemokine receptor 1)
- SERPINE2 (serpin family E member 2)
- PFKP (phosphofructokinase, platelet)
- PRC1 (protein regulator of cytokinesis 1)
- SMC3 (structural maintenance of chromosomes 3)
- NME1 (NME/NM23 nucleoside diphosphate kinase 1)
- PPAT (phosphoribosyl pyrophosphate amidotransferase)
- PUS7 (pseudouridine synthase 7)
- PHLDA1 (pleckstrin homology like domain family A member 1)
- DDX39A (DExD-box helicase 39A)
- ABCE1 (ATP binding cassette subfamily E member 1)
- AGPAT5 (1-acylglycerol-3-phosphate O-acyltransferase 5)
- ADORA2B (adenosine A2b receptor)
- NOLC1 (nucleolar and coiled-body phosphoprotein 1)
- PLAT (plasminogen activator, tissue type)
- MCM4 (minichromosome maintenance complex component 4)
- LMNB2 (lamin B2)
- PTGS2 (prostaglandin-endoperoxide synthase 2)
- MTCL1 (microtubule crosslinking factor 1)
- NUSAP1 (nucleolar and spindle associated protein 1)
- SRM (spermidine synthase)
- DTL (denticleless E3 ubiquitin protein ligase adapter)
- HOXB2 (homeobox B2)
- GRWD1 (glutamate rich WD repeat containing 1)
- TRIP13 (thyroid hormone receptor interactor 13)
- ID1 (inhibitor of DNA binding 1)
- POLE2 (DNA polymerase epsilon 2, accessory subunit)
- NPM3 (nucleophosmin/nucleoplasmin 3)
- CDC45 (cell division cycle 45)
- DKK1 (dickkopf Wnt signaling pathway inhibitor 1)
- APOBEC3B (apolipoprotein B mRNA editing enzyme catalytic subunit 3B)
- AMD1 (adenosylmethionine decarboxylase 1)
- SNRPB (small nuclear ribonucleoprotein polypeptides B and B1)
- PNO1 (partner of NOB1 homolog)
- MCM10 (minichromosome maintenance 10 replication initiation factor)
- CCDC86 (coiled-coil domain containing 86)
- KIF20A (kinesin family member 20A)
- DUSP6 (dual specificity phosphatase 6)
- PRPS1 (phosphoribosyl pyrophosphate synthetase 1)
- RANBP1 (RAN binding protein 1)
- DCTPP1 (dCTP pyrophosphatase 1)
- AURKA (aurora kinase A)
- EGR1 (early growth response 1)
- RRM2 (ribonucleotide reductase regulatory subunit M2)
- AREG (amphiregulin)
- FAM216A (family with sequence similarity 216 member A)
- PHLDA2 (pleckstrin homology like domain family A member 2)
- FGL2 (fibrinogen like 2)
- SHCBP1 (SHC binding and spindle associated 1)
- BYSL (bystin like)
- HPRT1 (hypoxanthine phosphoribosyltransferase 1)
- CENPU (centromere protein U)
- EDEM1 (ER degradation enhancing alpha-mannosidase like protein 1)
- NOP16 (NOP16 nucleolar protein)
- GINS2 (GINS complex subunit 2)
- PAICS (phosphoribosylaminoimidazole carboxylase and phosphoribosylaminoimidazolesuccinocarboxamide synthase)
- USP14 (ubiquitin specific peptidase 14)
- CKLF (chemokine like factor)
- TIAM1 (TIAM Rac1 associated GEF 1)
- GAL (galanin and GMAP prepropeptide)
- CAPN2 (calpain 2)
- FOSL1 (FOS like 1, AP-1 transcription factor subunit)
- LEF1 (lymphoid enhancer binding factor 1)
- CDC6 (cell division cycle 6)
- ODC1 (ornithine decarboxylase 1)
- GINS3 (GINS complex subunit 3)
- NR3C1 (nuclear receptor subfamily 3 group C member 1)
- FST (follistatin)
- TRBC1 (T cell receptor beta constant 1)
- PRMT1 (protein arginine methyltransferase 1)
- THBS1 (thrombospondin 1)
- TYMS (thymidylate synthetase)
- SNRPD1 (small nuclear ribonucleoprotein D1 polypeptide)
- FXYD5 (FXYD domain containing ion transport regulator 5)
- MYC (MYC proto-oncogene, bHLH transcription factor)
- IFRD2 (interferon related developmental regulator 2)
- CCNA2 (cyclin A2)
- IER3 (immediate early response 3)
- DDX21 (DExD-box helicase 21)
- BID (BH3 interacting domain death agonist)
